# SKP1

Organism: Homo sapiens
Source: Harmonizome dataset CM4AI KOLF21J CRISPRi Gene Perturbation Atlas
Set type: gene perturbation
Association: gene-gene perturbation associations by differential expression of gene A following perturbation of gene B
Measurement: gene expression by RNA-seq

S-phase kinase-associated protein 1. This gene encodes a component of SCF complexes, which are composed of this protein, cullin 1, a ring-box protein, and one member of the F-box family of proteins. This protein binds directly to the F-box motif found in F-box proteins. SCF complexes are involved in the regulated ubiquitination of specific protein substrates, which targets them for degradation by the proteosome. Specific F-box proteins recognize different target protein(s), and many specific SCF substrates have been identified including regulators of cell cycle progression and development. Studies have also characterized the protein as an RNA polymerase II elongation factor. Alternative splicing of this gene results in two transcript variants. A related pseudogene has been identified on chromosome 7. [provided by RefSeq, Jul 2008] (NCBI Entrez Gene Database, 6500)

Increased expression (348):
CDH12, S100A14, SLCO1C1, ATP1A4, BCAS1, AMDHD1, SP5, IFITM10, NOBOX, RNF39, KCND3, MYO16, TAS1R1, RHEX, LMOD3, CHTF8, GLT6D1, SLC6A7, LGI1, LY6H, ANKRD2, TAF9B, VIT, SMPD3, LRRN4,
CNR2, NPIPB15, CD300A, RORC, DUSP10, TNFRSF1B, LTF, TNFRSF19, TOMM20L, PDE1B, RIBC1, OPRL1, CLEC6A, OR13C3, LCN12, ASZ1, ZNF705D, TBC1D9, MS4A3, FOXD4L5, PTGFR, FAM221B, PCDHGC4, GYPB, MFAP5,
KCNMB4, GPR26, MLANA, CD68, KIAA1755, SLC10A6, PROZ, CLCF1, TMPRSS4, SLC2A7, RNASE6, RNASEL, PCDHGA12, OCM, FAM9B, FAM9C, SOST, RLN3, SELL, TMEM89, LONRF3, SP6, RFX6, TSHZ1, C10orf53,
TDO2, SPDYE11, ADH1A, UPB1, ZNF257, INSRR, ATP13A5, ISM2, TBX20, ARHGDIG, GSC, COL19A1, PPM1L, C7, XPNPEP2, HMGCLL1, PCDHB11, CLDN5, BHLHA9, RPL18, OR11A1, GOLGA7B, PTP4A1, CD79A, IL31RA,
WNT11, RUNX3, TNFRSF14, PTGDR2, MAGEB3, IL4I1, CD6, CD160, EPPIN, TM4SF5, TM4SF4, NCF1, DDN, SIRPB1, SPIDR, OR2AG1, KCNJ1, PAX3, TUBB8, TSGA13, NANOS3, AGTR1, HTR6, SLC5A8, SLC5A7,
SAMD15, SLC26A9, ADGRE1, SERPINA11, PABPC1L2A, CD1C, LRRC73, IL22RA1, SLC30A2, RASGRF1, H2BC3, RETNLB, MUCL3, CDHR4, CIBAR2, MAP3K19, SLC11A1, CD53, PAGE4, IL36R, URAD, TMEM139, KLHL1, CST4, DYTN,
BMX, ALAS2, H2BW2, CCDC154, KCNK3, CH25H, TUBB8B, OR56A4, EDN3, GABRB1, H3-7, ISL2, SLC22A24, AKR7A3, LRRC25, FAM240C, NKX6-1, H3Y2, GLIPR1, CIMIP4, KCNA3, KCNA2, IL27, EOMES, CTSF,
PRH2, KLK15, TTC16, TEX12, CHRNA1, C20orf204, CHIT1, AICDA, SPAAR, SLC4A1, DEFB109B, LY9, TP53I3, CPO, BSND, SIM1, ALDOB, CES4A, KCNJ15, UBD, IRAG2, STING1, POTEE, POU3F2, GPR31,
FMO1, DNAH8, PSD2, WFDC11, ABRA, NEUROD2, ASCL2, MROH2A, OR14A2, MEIOB, OR51I2, CARD9, PTGDR, NSG2, NTSR2, LIMS3, HSF5, WDR97, GMCL2, PLA2G4E, KRT17, HCFC2, EYA4, SMCO2, MYLK3,
C7orf78, PLCD3, DUSP23, STK17A, MIGA1, JAM3, MAP7, ZNF99, MITD1, TMEM63B, SCP2, TRAIP, ADAM10, RBKS, HPCAL1, CDHR2, ZNF699, SDCBP, CKMT1A, GNPTAB, ADAM19, FBXL13, APCDD1, CSNK1G1, MYO3B,
SLC2A2, UNC93A, GSTO1, PIP4K2A, FRZB, PRKCA, INA, TMC8, CCL25, VPS72, SANBR, MEX3B, ZNF512B, ZSWIM1, HLA-B, USP22, KCNH3, COPS5, CALCA, TXLNB, KRABD4, METTL25B, ANKMY1, TBC1D19, TMEM135,
MED18, CD177, ANAPC2, RPL21, SLC8A3, CFAP144, GSG1, SSH1, SOCS1, MC1R, POLR2J2, EFHB, SLC39A8, ELOVL4, PIM3, RGS10, ITLN2, KCNH7, DAB1, NPM3, FAM219A, IL1RAPL1, BRF2, ADAMTS16, IGSF5,
ANK1, XKR3, NPAS3, RBMS3, NR3C2, WWTR1, UBE2D2, MOCS2, DMXL1, DDB1, LSG1, PIGV, STK11IP, SMG6, NAV2, SLC12A5, LMF1, FAM110A, ZNF417, EGLN1, ARSL, MYOM1, SNRNP40, F11R, GLIS3,
UBAP2, TTLL3, H4C6, GCKR, SRSF12, MARCHF3, CDKL1, SPAG17, MIS12, D2HGDH, ZMAT3, TRPM3, FST, RASGEF1A, ISG20L2, MIXL1, NODAL, SASH1, ADIPOR2, TCAF1, SPPL3, CRYL1, GNB5

Decreased expression (152):
LRRC19, PRRG2, CPNE5, IL15RA, SKP1, TTBK1, ZNF365, CCDC152, PABPC1L2B, IGSF23, NOX4, TBC1D3L, OR14A16, SLC46A1, SLC51B, LGR5, BMP8B, SPX, HYAL3, SLC3A1, BLOC1S4, PITX2, ZNF491, AKAP14, SLC28A1,
FAM167B, TNS1-AS1, LOC122539214, GTF2B, ATP5MGL, ACSBG2, PDCD1LG2, CTSO, INSYN1, DAW1, SMKR1, INSL6, EXD1, LAMB3, APBB3, ZNF837, NCF2, DIO2, ZNF630, H1-1, DCAF5, TTC12, NINJ2, THSD7B, ITM2A,
SLC25A21, LAMA4, TOM1L1, TBC1D20, KANSL1, CCDC71, TERT, SND1, SUOX, NLGN4X, ENO2, KCNAB3, FNTB, RNF181, RPL19, TMCO1, PCDHB16, CCDC175, NPIPB2, PAH, FCSK, PRSS3, XG, MRE11, PPP1R21,
POMZP3, RPL32, MAU2, CALM2, TRIM65, LIMK1, AKR1E2, FGFR3, ZNF853, TFAP2E, DSC3, BABAM2, KCNH6, TESK1, LCN10, CDT1, DOC2B, KLHL32, PRPS1, EDNRB, NRM, GLRX3, YPEL5, RPS6KB1, SMU1,
ALG1L2, N4BP2, SLC7A11, ATP6V1G1, RAD51AP1, MED28, MYOZ1, EPHA1, NTM, SSBP3, IRF3, ZNF816, ZNF615, HNRNPA3, PAPSS2, NCAPH2, ZNF609, CDK4, RFX3, DYNC1LI2, BCAT1, HSPBAP1, NOVA2, SDAD1, NICOL1,
ST6GAL2, SMIM30, SMC6, MYL12B, MEGF6, CPT1C, LGALS3, EFHD1, NDUFA5, RPL7L1, ATAD5, ATXN2L, SCPEP1, RORB, IGFBP6, UNC80, INSC, SHMT1, STIM1, DNAJC11, DGLUCY, PPP1R9A, CD163L1, TAF8, LRRC8D,
SINHCAF, MRPL47
